# LJP006 HME1 24H-afatinib-3.33

Organism: Homo sapiens
Source: Enrichr library LINCS L1000 Chem Pert
Set type: genes differentially expressed after treatment with a drug or compound
Resource: https://clue.io/

Up-regulated or higher (134):
NUPR1, PCK2, ATF3, IGFBP7, PDGFD, SLC67A1, CFD, TRIM29, TRIM22, PLS3, TNFSF13, EPHX1, NOTCH2NLA, PSAT1, PLAAT3, CXCL2, ALDH3A2, MYL6B, VAT1, PPL, GABARAPL1, GRN, NQO2, LAPTM4B, SLC47A1,
FOLR1, RAB32, DHRS7, NNMT, IFNGR1, C1R, DNASE2, ZSCAN18, BDH2, CTSV, KLF4, ALDH6A1, CPT1A, LAMP2, RNASET2, EDN3, NFKBIA, DRAM1, CAT, CSTA, ABHD4, IGFBP2, BLVRB, CTSS, PERP,
ATP1B1, TPM2, CDH3, CREG1, CBS, ADCY9, PHYH, GPNMB, LOC220594, SEMA5A, QPRT, STK38, ASNS, TSC22D3, SEMA6A, GAA, COMT, CTSD, SULT1A1, S100A10, HSPB8, OLFML2A, COL1A1, VAV3, CCN1,
RHOBTB1, TRIM16, SPINT2, HSPA2, SLC3A2, CXCL14, CDKN1C, HMOX1, TAGLN, MID1, DDAH2, TLE4, CD24, SLC17A3, CDH2, TP53, RTN3, AKR1C3, OPTN, SNHG32, C1QB, C1S, MAP7, PTGDS, SPINK2,
IL32, HLA-E, NPC2, SQSTM1, CRYAB, PHGDH, SMPDL3A, ALDH2, BEX3, PALLD, ALDH1A1, DAB2, VCAM1, HMGN3, BBOX1, S100A11, RND3, CPVL, ABLIM1, ASS1, IMPA2, HLA-B, GOLGA8H, SEL1L3, SLC7A11,
TMEM47, HSPB1, BCL11A, FBLN5, BST2, PLD3, CLEC3B, DNAJB2, FZD2

Down-regulated or lower (87):
- FGB (fibrinogen beta chain)
- PRKCB (protein kinase C beta)
- CEP15 (centrosomal protein 15)
- LIF (LIF interleukin 6 family cytokine)
- LDLR (low density lipoprotein receptor)
- UAP1 (UDP-N-acetylglucosamine pyrophosphorylase 1)
- PTGS2 (prostaglandin-endoperoxide synthase 2)
- TIAM1 (TIAM Rac1 associated GEF 1)
- NPY (neuropeptide Y)
- MMP10 (matrix metallopeptidase 10)
- PNP (purine nucleoside phosphorylase)
- STEAP1 (STEAP family member 1)
- KRT19 (keratin 19)
- SLC2A3 (solute carrier family 2 member 3)
- POU2AF1 (POU class 2 homeobox associating factor 1)
- ORM1 (orosomucoid 1)
- PHLDA1 (pleckstrin homology like domain family A member 1)
- DUSP4 (dual specificity phosphatase 4)
- SEC23B (SEC23 homolog B, COPII component)
- SOX9 (SRY-box transcription factor 9)
- CHRDL1 (chordin like 1)
- EGR1 (early growth response 1)
- NRIP1 (nuclear receptor interacting protein 1)
- PTPN12 (protein tyrosine phosphatase non-receptor type 12)
- CCDC86 (coiled-coil domain containing 86)
- MICAL2 (microtubule associated monooxygenase, calponin and LIM domain containing 2)
- HES1 (hes family bHLH transcription factor 1)
- MALL (mal, T cell differentiation protein like)
- PLAT (plasminogen activator, tissue type)
- MAP4K4 (mitogen-activated protein kinase kinase kinase kinase 4)
- FGG (fibrinogen gamma chain)
- ACOT7 (acyl-CoA thioesterase 7)
- RRM2 (ribonucleotide reductase regulatory subunit M2)
- TGM2 (transglutaminase 2)
- MSMO1 (methylsterol monooxygenase 1)
- RGS4 (regulator of G protein signaling 4)
- PTPN1 (protein tyrosine phosphatase non-receptor type 1)
- SMTN (smoothelin)
- LPXN (leupaxin)
- POSTN (periostin)
- SERPINA3 (serpin family A member 3)
- FKBP1A (FKBP prolyl isomerase 1A)
- SRGN (serglycin)
- PITPNC1 (phosphatidylinositol transfer protein cytoplasmic 1)
- MYO10 (myosin X)
- DUSP5 (dual specificity phosphatase 5)
- ITPR1 (inositol 1,4,5-trisphosphate receptor type 1)
- FGA (fibrinogen alpha chain)
- ALB (albumin)
- HAS2 (hyaluronan synthase 2)
- G0S2 (G0/G1 switch 2)
- LRRC15 (leucine rich repeat containing 15)
- PAK1IP1 (PAK1 interacting protein 1)
- NET1 (neuroepithelial cell transforming 1)
- EIF5B (eukaryotic translation initiation factor 5B)
- SLC25A32 (solute carrier family 25 member 32)
- NT5E (5'-nucleotidase ecto)
- STX1A (syntaxin 1A)
- SPP1 (secreted phosphoprotein 1)
- YWHAB (tyrosine 3-monooxygenase/tryptophan 5-monooxygenase activation protein beta)
- SPRY4 (sprouty RTK signaling antagonist 4)
- SERPINB2 (serpin family B member 2)
- TMEM158 (transmembrane protein 158)
- IER3 (immediate early response 3)
- TFPI2 (tissue factor pathway inhibitor 2)
- SNRPB (small nuclear ribonucleoprotein polypeptides B and B1)
- IDI1 (isopentenyl-diphosphate delta isomerase 1)
- MMP9 (matrix metallopeptidase 9)
- IGHM (immunoglobulin heavy constant mu)
- DOCK4 (dedicator of cytokinesis 4)
- CCL20 (C-C motif chemokine ligand 20)
- ALDH1A3 (aldehyde dehydrogenase 1 family member A3)
- NPY1R (neuropeptide Y receptor Y1)
- INSIG1 (insulin induced gene 1)
- EGR3 (early growth response 3)
- MMD (monocyte to macrophage differentiation associated)
- ASPH (aspartate beta-hydroxylase)
- MT1G (metallothionein 1G)
- IGFBP1 (insulin like growth factor binding protein 1)
- IL1B (interleukin 1 beta)
- PDE4B (phosphodiesterase 4B)
- DUSP6 (dual specificity phosphatase 6)
- MS4A1 (membrane spanning 4-domains A1)
- MMP1 (matrix metallopeptidase 1)
- AFP (alpha fetoprotein)
- DCBLD2 (discoidin, CUB and LCCL domain containing 2)
- BHLHE40 (basic helix-loop-helix family member e40)
